PANK3
Homo sapiens, Harmonizome dataset LINCS L1000 CMAP CRISPR Knockout Consensus Signatures

pantothenate kinase 3. This gene encodes a protein belonging to the pantothenate kinase family. Pantothenate kinase is a key regulatory enzyme in the biosynthesis of coenzyme A (CoA) in bacteria and mammalian cells. It catalyzes the first committed step in the universal biosynthetic pathway leading to CoA and is itself subject to regulation through feedback inhibition by CoA. This family member is expressed most abundantly in the liver. [provided by RefSeq, Jul 2008] (NCBI Entrez Gene Database, 79646)

Link: https://ncbi.nlm.nih.gov/gene/79646
Set type: gene perturbation
Association: gene-gene associations by differential expression of gene A following perturbation of gene B
Measurement: gene expression by L1000 assay

Increased expression (250):
XIC, TIMM9, TXNDC9, NBL1, IFITM1, CEMIP, ITM2C, LTF, KRT19, IFI6, MGP, EPCAM, LYZ, AKR7A2, PRPF4, ADD3, PLAAT4, PTPN3, S100A10, IFI44, H1-0, PIK3R1, LAMP3, DEPTOR, CPA3,
SPON1, EVI2A, CFLAR, COMP, TBC1D31, LCN2, MLF1, SIRT3, ESRP1, DNAJC15, AAMDC, LIPT1, KRT7, LYPLA1, KRT8, SFRP4, LMNB1, SORL1, NUSAP1, VAMP8, IFI30, PGGHG, SNHG32, CD3D, RGS10,
HPRT1, GNAS, BST2, AKR7A3, ATF5, ZFAND1, SKIC8, HERC5, BAMBI, ZNF593, ENC1, SLC44A4, IFITM2, CDH1, DEFA6, XAF1, STARD7, CEL, PPM1H, CDC14B, CDCA4, RPL36, CLDN3, RASGRP1, NNMT,
NQO1, OAS2, C3, NPC2, GLUL, POLR1D, PECR, ACP5, RAD23B, REG3A, HERC6, ACTA2, SLC25A15, PFDN5, SELL, AP3M2, DCK, TRPS1, CPVL, INHBA, ASRGL1, CCNE1, RNF167, S100A8, CCP110,
FKBP14, RAB23, SERHL2, DEFA5, TSPYL5, PTBP3, DSCC1, ZBTB18, CEP15, MRPL57, POLE2, AQP4, ISG15, RNF144A, TRAPPC2L, RSAD2, SEPTIN6, SLC5A6, MICAL2, TMC5, ARHGAP26, PAK1, CAB39, SLC15A2, KRT18,
ENDOD1, SULF1, BRCA1, SNX6, CFB, CFI, MSLN, IL17RB, CCK, SMYD2, UFM1, PRKAG2, YTHDF1, PREPL, CTSB, WWC1, TEAD4, GALNT6, MGAT4A, CHN2, DPY19L2P2, RGS4, CMAHP, CD2, KLF5,
ABHD2, SARS1, FOXG1, CDH6, MRPL58, NRGN, CASP1, ATAD2, IFI44L, SERPINF1, EML4, MPP1, CRISPLD2, MYB, PTPN4, H1-10, CILP, MT1E, MRPL19, FOXK2, FYB1, COL11A1, ZW10, EIF5A, TNFAIP3,
CEP57, SIGIRR, THAP12, MAP2K6, RHOB, RARRES1, ERGIC3, CENPU, HOXC6, METTL18, CYBRD1, SYK, THBS1, FXYD5, ADAM28, PHKA1, REG1A, CXCL8, NMU, THY1, COX7A2L, IL13RA2, FKBP10, PARP12, LYRM4,
HLA-DRA, CDKN3, IFITM3, POLR2L, IFI35, THBS2, LYPD1, PSMB9, RNASE6, SMAGP, HDHD3, NLRP2, MTIF2, GSTO1, ZNF277, TTC19, POLB, TCEA1, SUGCT, SERPINH1, GNAQ, IRF9, IL1R1, IRF7, ASH2L,
AKR1C3, SLC39A4, ITGAE, CRIP1, TSPAN13, TIMM8B, PRKCQ, ADAM12, BSPRY, CD74, MEN1, RCN2, ACP6, ZIC1, ATIC, NEAT1, TJP2, MGAM, REG1B, GALNT12, TAGLN2, IFIT1, USP18, MAP4K4, SELPLG

Decreased expression (249):
RPS4Y1, EIF1AY, KDM5D, MAGEA3, DDX3Y, CAV1, ACKR3, FRZB, SLC38A1, MEIS2, CAV2, CLU, ARHGAP29, COL4A5, AIM2, NVL, TMEM45A, SETBP1, SH3BGRL, FGB, PCNA, ZMIZ1, DEGS1, RAI14, SLC75A1,
ATP1B3, LIMCH1, CITED2, DCHS1, NID1, SLC6A8, CA12, CFH, KRT15, USP9Y, IGF2BP3, PPL, GSTA1, GNG11, EFNA1, DMD, FGG, FGA, HSPB8, WWTR1, COL15A1, NT5E, TSC22D2, PODXL, SLC43A3,
TOX3, SEPTIN10, CALML3, KANK1, HHEX, SEMA6A, FOXO1, MPDZ, CRIM1, GULP1, PTHLH, BAG3, SPINK5, PALMD, CD40, BTG1, PIGB, BMP2, PLOD2, MCAM, SFRP1, ADH1B, FLT1, FZD2, RELN,
TUBA4A, PIGG, AHNAK2, TMEM158, ITPRID2, RABEP2, CRP, TGFBR3, KRT14, DUSP1, FAM13B, ITM2A, RFTN1, SLIT2, COL4A6, LOX, RND3, CES1, CD200, SLC39A6, COMT, EDRF1, APOD, PJA2, PLAGL1,
SPINK1, AZGP1, ACTC1, LPP, TGM2, TIMP3, LYPD3, NES, PIP, CHD9, TP63, PER3, PTBP2, PGRMC2, PERP, PHACTR2, UGT2B4, ARID4B, MAPK6, MME, TLN1, MBNL2, CCNG2, GBA1LP, FAM193A,
PRTN3, TCF4, GPX3, MTCL1, FAM114A1, CPM, ENPP2, STC1, GNG12, MET, SCPEP1, RECK, FERMT2, MAEA, HSPA1A, ALDH1A1, ARNT2, UGDH, SERPINB2, HPGD, ARID5B, MAGEA12, MGLL, JMJD1C, CALR,
FABP4, CHRDL1, CYP2C8, DNAJA3, L1CAM, PPP2R3A, SOX11, PCGF2, OLFML2A, STX4, CPQ, PDE2A, EFNA5, MYO6, WLS, SWAP70, CAVIN3, ITGA3, CYB5R2, GBE1, MAN2A1, MMRN1, YTHDC2, GPC3, COL3A1,
UGT2B17, MECOM, RBPMS, C1S, ERG, NOVA1, LTBP4, AGTR1, AOC3, GSDME, NME3, MXI1, CTNND1, ZNF185, MPZL2, ILK, DCLK1, CHD1, MAF, CTSL, SLC2A1, FGL2, UXT, ALAS1, AMOTL2,
BASP1, TEK, SDC2, RUNX1T1, KRT13, NDRG1, DSC2, CLCA4, CARD10, PLEKHM1, TCTA, VTN, DSE, TRPC1, RNF13, EPS8, TNS1, BHMT2, TM4SF1, KCNK3, ADGRL4, ZNF750, FHOD3, SALL1, HK2,
ORM1, RBM26, GADD45B, NT5DC2, DSG1, IER5, MYOF, PLPP3, SERPINB3, MSX1, VEGFA, CELSR1, GNAI1, REV3L, THBD, APOA2, FBN2, AKAP8, NELL1, TBC1D9B, INSM1, STK32B, EIF2AK3, PMP22
